Organism: Homo sapiens
Source: Enrichr library LINCS L1000 Chem Pert
Set type: genes differentially expressed after treatment with a drug or compound
Resource: https://clue.io/

Up-regulated or higher (60):
PROS1 ZXDC TRIM13 STK10 LIN7A FGA DSG2 ARAP2 NIPSNAP1 GTF2H3 PXMP2 SPDEF COL1A1 COPS8 WIPF2 GLP2R ALDH3B1 ZXDB HNRNPH2 DSP XK EFCAB11 RAD50 NAXD ATRAID
MAPKBP1 NTRK2 ADH5 HEG1 CARMIL1 PNP CHD3 TAF1A ELK4 DUSP22 CLPS CELF2 AMDHD2 DYNC1LI2 ABI2 COPZ2 CBFA2T2 COL19A1 SZRD1 GAR1 ETV2 H2BC4 FUBP1 CDV3 NVL
RSU1 MACIR EHD2 SQSTM1 IGHM ETAA1 CACNG5 KCNMA1 EPAS1 SYNE2

Down-regulated or lower (56):
IKBKE, ADGRE3, HS6ST1, ANKHD1, GNAS, ASS1, CAPN3, CNOT4, C6orf62, CNOT2, TIMM9, KYAT3, BAD, ALOX12B, MRPS2, ANKLE2, KIF14, FOLH1, AKR1C1, AP3S2, TRAM2, ARHGAP26, ICAM3, ATP6V1D, ADH5,
CTTN, EED, PAICS, TMEM258, CRB1, GRID2, EIF4EBP1, CHRNA4, NENF, ACADL, CYP4A11, ASTN1, STAT5B, IL1B, GUCY1A2, APMAP, BMP1, PPP2R5D, CHST10, BCL6, CHI3L1, DOCK9, ALG8, ARL1, GPX7,
H2AC4, COX5B, ALOX12, VGLL4, H2AC11, C7

Gene set: CPD003 MCF7 24H-simvastatin-10.0
